Gene set: AC-47-ZI16_10uM
Species: Homo sapiens
Database: Harmonizome dataset NIBR DRUG-seq U2OS MoA Box Gene Expression Profiles
Description: Dose=10uM, Beta-Aminopropionitrile, LOX inhibitor targeting LOX, LOXL2 (Novartis, 1647)
Link: https://pubchem.ncbi.nlm.nih.gov/compound/1647
Set type: drug perturbation
Association: gene-drug perturbation associations by differential expression of gene following drug perturbation
Measurement: gene expression by RNA-seq

Increased expression (9):
- HDAC5 (histone deacetylase 5)
- CRYAB (crystallin alpha B)
- ITGB5 (integrin subunit beta 5)
- MYL2 (myosin light chain 2)
- KRT18 (keratin 18)
- RHOC (ras homolog family member C)
- DDX41 (DEAD-box helicase 41)
- ATP6V0B (ATPase H+ transporting V0 subunit b)
- GUK1 (guanylate kinase 1)

Decreased expression (1):
- ABITRAM (actin binding transcription modulator)
